Pralsetinib_SW 1271
Homo sapiens, Harmonizome dataset Tahoe Therapeutics Tahoe 100M Perturbation Atlas

Pralsetinib perturbation in SW 1271 cell line (Tahoe Therapeutics)

Set type: drug perturbation
Association: gene-drug perturbation associations by differential expression of gene following drug perturbation
Measurement: gene expression by RNA-seq

Increased expression (100):
- HSP90AA1 (heat shock protein 90 alpha family class A member 1)
- ZSWIM6 (zinc finger SWIM-type containing 6)
- PALM2AKAP2 (PALM2 and AKAP2 fusion)
- LOC112694756 (uncharaterized LOC112694756)
- NFE2L2 (NFE2 like bZIP transcription factor 2)
- HSP90AB1 (heat shock protein 90 alpha family class B member 1)
- CD44 (CD44 molecule (IN blood group))
- INTS6 (integrator complex subunit 6)
- BIRC3 (baculoviral IAP repeat containing 3)
- MYH9 (myosin heavy chain 9)
- NCEH1 (neutral cholesterol ester hydrolase 1)
- SQSTM1 (sequestosome 1)
- MAP3K20 (mitogen-activated protein kinase kinase kinase 20)
- NUFIP2 (nuclear FMR1 interacting protein 2)
- IL6ST (interleukin 6 cytokine family signal transducer)
- SAMD4A (sterile alpha motif domain containing 4A)
- ENO1 (enolase 1)
- YWHAE (tyrosine 3-monooxygenase/tryptophan 5-monooxygenase activation protein epsilon)
- DST (dystonin)
- PABPC1 (poly(A) binding protein cytoplasmic 1)
- HIVEP2 (HIVEP zinc finger 2)
- IMMP2L (inner mitochondrial membrane peptidase subunit 2)
- EIF5 (eukaryotic translation initiation factor 5)
- TLE4 (TLE family member 4, transcriptional corepressor)
- ABL2 (ABL proto-oncogene 2, non-receptor tyrosine kinase)
- IRAK2 (interleukin 1 receptor associated kinase 2)
- ABTB2 (ankyrin repeat and BTB domain containing 2)
- SEMA3C (semaphorin 3C)
- HNRNPH1 (heterogeneous nuclear ribonucleoprotein H1)
- SMAD3 (SMAD family member 3)
- NEDD4L (NEDD4 like E3 ubiquitin protein ligase)
- TPI1 (triosephosphate isomerase 1)
- MSN (moesin)
- SVIL (supervillin)
- EIF4G2 (eukaryotic translation initiation factor 4 gamma 2)
- PMEPA1 (prostate transmembrane protein, androgen induced 1)
- ELL2 (elongation factor for RNA polymerase II 2)
- PRRC2C (proline rich coiled-coil 2C)
- RUNX1 (RUNX family transcription factor 1)
- TPT1 (tumor protein, translationally-controlled 1)
- SMYD3 (SET and MYND domain containing 3)
- HSPA8 (heat shock protein family A (Hsp70) member 8)
- LOC102724023 (glutamine amidotransferase class 1 domain containing 3B)
- HNRNPU (heterogeneous nuclear ribonucleoprotein U)
- ZNF638 (zinc finger protein 638)
- ZFAND3 (zinc finger AN1-type containing 3)
- SET (SET nuclear proto-oncogene)
- PDCD6IP (programmed cell death 6 interacting protein)
- SH3KBP1 (SH3 domain containing kinase binding protein 1)
- SIK2 (salt inducible kinase 2)
- SPTAN1 (spectrin alpha, non-erythrocytic 1)
- AKAP13 (A-kinase anchoring protein 13)
- GPATCH2L (G-patch domain containing 2 like)
- LDHA (lactate dehydrogenase A)
- DYNC1H1 (dynein cytoplasmic 1 heavy chain 1)
- RPS12 (ribosomal protein S12)
- HPCAL1 (hippocalcin like 1)
- EEF1A1 (eukaryotic translation elongation factor 1 alpha 1)
- LRRFIP1 (LRR binding FLII interacting protein 1)
- CRIM1 (cysteine rich transmembrane BMP regulator 1)
- AHNAK2 (AHNAK nucleoprotein 2)
- TIPARP (TCDD inducible poly(ADP-ribose) polymerase)
- GOLGB1 (golgin B1)
- ETS1 (ETS proto-oncogene 1, transcription factor)
- ADIPOR2 (adiponectin receptor 2)
- B2M (beta-2-microglobulin)
- EEA1 (early endosome antigen 1)
- EHBP1 (EH domain binding protein 1)
- RACK1 (receptor for activated C kinase 1)
- BRD2 (bromodomain containing 2)
- SCAPER (S-phase cyclin A associated protein in the ER)
- BICD1 (BICD cargo adaptor 1)
- DSCAM (DS cell adhesion molecule)
- ARHGAP5 (Rho GTPase activating protein 5)
- RPL36 (ribosomal protein L36)
- UBXN7 (UBX domain protein 7)
- NPM1 (nucleophosmin 1)
- RPS3 (ribosomal protein S3)
- TMED3 (transmembrane p24 trafficking protein 3)
- MACF1 (microtubule actin crosslinking factor 1)
- PEAK1 (pseudopodium enriched atypical kinase 1)
- ANKRD11 (ankyrin repeat domain 11)
- MARCHF3 (membrane associated ring-CH-type finger 3)
- ITPR2 (inositol 1,4,5-trisphosphate receptor type 2)
- RAD23B (RAD23 nucleotide excision repair protein B)
- MBNL1 (muscleblind like splicing regulator 1)
- HNRNPA2B1 (heterogeneous nuclear ribonucleoprotein A2/B1)
- TRIP12 (thyroid hormone receptor interactor 12)
- ATP2B1 (ATPase plasma membrane Ca2+ transporting 1)
- RAB7A (RAB7A, member RAS oncogene family)
- NR4A3 (nuclear receptor subfamily 4 group A member 3)
- ZEB1 (zinc finger E-box binding homeobox 1)
- TMBIM6 (transmembrane BAX inhibitor motif containing 6)
- BZW1 (basic leucine zipper and W2 domains 1)
- DLGAP4 (DLG associated protein 4)
- CLIP1 (CAP-Gly domain containing linker protein 1)
- TAS2R14 (taste 2 receptor member 14)
- C6orf62 (chromosome 6 open reading frame 62)
- ASPH (aspartate beta-hydroxylase)
- APLP2 (amyloid beta precursor like protein 2)

Decreased expression (100):
HILPDA, NDRG1, ZC3HAV1, IGF2, IGFBP3, PTMA, UACA, PLOD2, UGCG, HSPA5, SETD5, SNX14, ESYT2, GAPDH, GOLGA2, RORA, MYO9B, ANKRD37, ERO1A, SPAG9, DEK, VIM, PHLDB2, RIN2, POLR2A,
CAPRIN2, UBE2K, FLNB, TRPC4AP, PRKRIP1, ARAP1, PHLDA1, HJURP, FMN1, GPC6, PYGL, COLEC11, DNER, PDGFA, YBX3, DIAPH3, SEMA3A, NHSL1, THSD4, TANC2, SIPA1L3, SEC24A, RNF149, KDM6A, SMC4,
RAB5A, TMSB10, NGLY1, ADM, ERBIN, KLHL24, FOSL1, AHCTF1, MAP3K5, BIRC6, FNDC3B, GFPT1, MARCHF7, ANLN, MAP4K3, DTNA, RNF24, PFN1, FAM13A, ATXN2, DERA, CNOT2, FNDC3A, ZMYND8, DCBLD1,
FOXO3, ZNF207, KLC1, SPATS2L, S100A9, MAP4, TBC1D23, TENT2, CREBRF, BHLHE40, CDK19, P4HA1, ITGB5, NUP153, NALCN, NCOA6, AGAP1, DLG1, SPDL1, RAI14, TOP2A, TENT4A, TMEM44, TBK1, SRGAP1
